FOXA1 OE HUMAN GSE49153 CREEDSID GENE 3051 DOWN
Homo sapiens, ChEA3 benchmark signatures

Content: genes that go down after a single transcription factor is knocked out, knocked down or overexpressed (GEO study)

Genes (289):
IRX6, MIR526A2, OVOL3, MGMT, MIR23A, VCX, BCKDHA, MRPS34, ALPP, IL18, MTMR6, MIR95, ZNF462, ST3GAL4, PSMA2, QTGAL, RINL, DDIT3, HPD, HAUS2, TSSK2, RNF113A, ITCH-IT1, ZNF705G, TGFBI,
WDR54, PEBP4, H2BC1, HACD4, OR10H1, NICN1, LRRFIP1, MRPL15, ZCCHC4, TFF3, TMED1, S100P, NLRP8, DNAH17, TFCP2L1, ZNF565, VCY, COA8, EXOSC5, PPIEL, FBXL4, ABRAXAS1, MIR1251, IFI6, HLA-DMA,
TDRD1, IL20, OBSL1, NFKBIA, IL10RB, DDX51, IFITM2, CAMK2N1, THAP3, OR52E2, FKBP14, XTBD1, SMTNL1, BRI3, SNORD15B, CYB5R2, SPNS3, USP36, MIR106B, TNFSF15, GADD45G, CXCL3, MYCBP2, AIP, TGIF2LX,
C1RL-AS1, METTL22, BMAL2, ZNF738, ZNF652, DNASE2, APOA5, SLC71A3P, MRPS9, HAVCR1, CRIP2, NUDCD1, UBL5, KRTCAP2, COQ4, CA10, VCX2, ZNF91, MRPL48, ARFGEF3, ZNF791, BLZF1, LTBP1, PPY2P, RNASE10,
SHROOM4, PLK3, TMEM106A, CSN2, NOL7, NDUFA7, NUPR1, FCAR, CLEC5A, INPP5A, GAGE12E, SNAPC1, TIMP4, ACTA2, MFSD11, CHRNA5, SNORD27, NUDT14, GSTO2, ATP5F1C, LINC01018, TLCD5, HRK, SNORA60, IL1RAPL1,
SLC38A3, RAMP2-AS1, HMOX1, MIR548I2, PRF1, MIR488, B3GALT2, COXFA4L2, PSMC4, DIO3, EID2B, PELI3, ENPP6, HSD17B7, OXR1, KRTAP9-1, NDE1, LAMC3, MSX1, RETREG3, ZNF581, RNF24, ZNF658B, PLA2G2D, DUSP19,
EIF2AK4, EIF2AK2, TMEM14B, ARL16, ITPK1-AS1, LIN52, IL23A, CUEDC1, LIPE, MAGT1, DPCD, H2AC25, USP49, LRRC52, AKAP3, RUNDC3A, ARHGAP10, IFITM1, ALAD, DSN1, EPX, SLC17A3, LINC01170, SLC34A1, NRDE2,
ABHD16B, ABHD1, IFFO2, LETR1, NRK, MT1F, RASA2, ZEB1, KCNK16, LRRC37BP1, MIR1281, CARHSP1, CHCHD5, MXD3, SSTR2, KLF6, AGAP2, LGI4, FICD, MAGED4, FKBP1AP1, INO80B, FTH1, TFF2, ZSWIM2,
PRPH, MINDY1, PNPT1, BMS1P1, PGC, RAB39A, CCBE1, SLPI, ISG15, ATG10, MOSPD1, EPB41L4A-AS1, GBP2, OR10C1, PCYOX1, MIGA1, OR51G2, LMOD3, LPCAT1, TGFBRAP1, CD109, TCEAL5, NEFH, ZNF562, MBD4,
VTI1B, ANKRD37, SLC16A3, FABP5P3, OXT, RN7SL1, HSD17B1, CCL5, MILIP, ERVV-1, CCDC88A, HSD11B2, FOXO1, ISG20L2, RPL23AP7, KMT2A, DELE1, MACROD1, AOC4P, XRRA1, GET3, MORC2-AS1, ZNF557, GPR139, M1AP,
ISG20, MIR9-2HG, EFNA1, OR8B12, FAM24B, SLC67A2, MYO3B, CFAP74, SNORD3C, NDRG1, CLDN4, AP5S1, MYO7B, MIR1911, SAMD8, GOLGA6L6, COMMD9, MBOAT2, MCMDC2, POLD4, NUDT22, HUNK, MUSTN1, OOSP2, PCGF2,
PFN1P2, FOS, BCRP3, SCNN1G, MOB2, VWA7, SNORA11B, COA6, ADM, ZNF786, P3H4, RNF181, GDPD1, DAZ1
